Organism: Homo sapiens
Source: Enrichr library L1000 Kinase and GPCR Perturbations
Set type: genes differentially expressed after knockdown, knockout, mutation or overexpression of the named gene
Resource: https://clue.io/

Up-regulated or higher (300):
SCPEP1 SLC1A5 FNDC3A ETV7 NBR2 DDO GNG7 SMIM14 BPHL SYT13 TNR ETNPPL TCAP RAD54B FGB CACNA1G DYRK1B ACVR1B GTPBP1 PTPN14 CORO7 RIMS2 MGC2889 ARFIP1 POM121
OAS1 USE1 KHK ASIC2 RARA TP53I11 SMAD5 DTX2 FOXI1 H3C7 FMR1 ADAM15 OAS3 DLGAP4 RANBP1 CDYL MYH4 TRIM21 ZNF24 NFKB2 GUCY2F RNF40 C11orf58 ADAM17 MAS1
CD68 ZFAND3 TRADD CANX FCGR1A TMEM74B ARHGAP32 PLAAT4 KCNK13 GCGR PACRG TAOK2 PLIN1 DKFZP434A062 IFT56 HLA-DRA STAP2 ANKRD13C-DT AIDA VENTX FADS3 H2AC18 FOXH1 PIK3R2 RNF6
N4BP1 MACIR PMFBP1 SNTB1 KIF25 TAS2R1 EDN2 WDR11 NPY4R PCDHB11 FUT2 CRYBA4 CRYAA RAB17 SLC7A4 APOL6 PFKFB1 SP110 ZNF205-AS1 NUP155 GPLD1 XPO4 KRT19P2 CNOT8 PRCP
STATH HES1 POLG ARHGEF18 NUP88 RAX KCNA6 IFNA1 APBA1 SRCAP BAG3 PLCG2 OR11A1 FLJ20712 TUBB1 CTNNA1 A4GNT SUGP1 MYCNOS FLT3LG CHRNA6 PCDHB13 EDEM3 RIGI MAGEA1
FEZ2 LAGE3 ATP5PF KATNIP NOX3 FAM76A BBC3 CCKAR RRP12 CRYBG2 DENND6B DNMT3L VPS53 TTLL12 SLC1A2 MAPK4 CASP1 SF3B4 CCDC198 TCP10L UFSP2 HES2 PSPN LZTS3 RNASEL
UBA6 SCN10A CRHR2 GRIN2C PHYHIP OSBP DOCK6 ZNF576 FOXJ1 GEMIN7 WRN GNB5 APBA3 C1QL1 CADM3 SLC7A2 ELP6 IL13RA1 AAK1 CLDN14 MUC8 PAXIP1 SLC2A9 TRIM26 TF
FDXR OBP2A ZNF480 HPS6 PGAM1 RPL28 AHCYL1 ZFTA PTMS AASDHPPT CEBPB AGPAT2 OR2S2 MTRF1 RAPGEF1 SPRY4 TBX10 EIF4E2 LMAN1 SLC6A1 THRB CHRM3 ELL CD101 PRRC1
TRAF3IP2 SOD2 IKBKB TRMU KIR2DS4 TAP2 PSMB10 MATN1 NDST1 TMPRSS6 IL23A NEUROD6 TAPBP FRMD1 TEKT2 ASCL3 GMIP HRH2 PDPK1 PPBPP2 PRB3 ZFP36L1 TIMM10B BTNL3 CAMTA2
SELE PPP2CB TRIL ESRRA TLN2 NKIRAS2 EXOSC5 RNF185 TXN2 MLXIPL SATB1 H3-4 GOSR1 FUT5 APOL3 HSD3B1 ARHGEF15 ST3GAL2 MYH13 DNAH3 MTUS2 MIA2 RBM17 IL1RN GPR176
ACOX2 COL4A4 GNG10 TBC1D22B OPRD1 EMX1 MCTP1 SLC8A1 RPAIN GLUD2 INSL6 BCL2L10 PDE7B HERC3 TNFSF10 HAMP STAR MAP3K20 SP100 KIF3B ZNF391 CD52 DKKL1 ALDH1L1 TRPV5
TYMP SLC22A7 PLEK CCNE2 CPLANE2 RNF38 CSNK1G2 UBR5 KCNMA1 TLR3 MYD88 ATP6V1F GPSM3 TUBA8 KCNA10 PML TRMT13 LRRC23 LDLR CARF PLA2G2E ASH1L GPR157 PIK3R3 POU5F1P3

Down-regulated or lower (300):
ABCD2, ACAP1, ACHE, ADAM2, ADAM20, ADAMTSL3, ADAP1, ADCYAP1R1, ADRA1D, AGBL3, AKIRIN2-AS1, ANKRD2, ANKRD36BP2, AP4E1, AP4S1, APPBP2, ARHGAP24, ARHGAP6, ARHGEF12, ASB1, ATF7IP, ATG16L1, ATP2B3, B4GALNT1, BHLHE41,
C1orf35, CAMKMT, CAND2, CAPN10, CARD10, CASKIN2, CASR, CATR1, CCDC134, CCDC144A, CDC20, CDC25A, CDK13, CDK16, CDK2AP1, CELA2A, CEP135, CETN1, CFL1, CHRNE, CHST10, CKAP4, CLDN16, CLN6, CLUL1,
CMTR1, CNKSR2, COL14A1, CPLX2, CRACDL, CT55, CTRB2, DCAF8, DCTN5, DDX31, DDX43, DGCR6L, DGUOK, DHDDS, DHX30, DNM1, DOLPP1, DST, DYRK1A, EEF1AKMT2, EFS, ELAVL2, EMID1, EPPIN, ERMAP,
EXD3, F13A1, FAM224A, FBXO4, FBXO41, FHL5, FIS1, FOXM1, FSCN2, FSCN3, FSTL1, FXN, GAB1, GARNL3, GFOD3P, GGA2, GHSR, GINS3, GLCE, GNAO1, GNL3LP1, GPATCH3, GPN2, GPX5, GREB1,
HABP4, HCG4, HDGF, HMGB1, HNRNPA1, HOXD9, HRAS, HSD17B3, HTR1F, HYDIN, IFNA6, IGHG1, IL21R, IL36RN, IPO9, ITFG2, KAZN, KCMF1, KCNJ4, KCNN1, KDM4D, KIF5B, KIF5C, KIR2DL1, KIR2DL2,
KIR2DS1, KNL1, KPLCE, KRR1, KRT3, KRT84, KRT9, LARGE1, LCAT, LCN1, LETMD1, LHX5, LINC00260, LINC00312, LINC00328, LINC00837, LOC100127886, LOC441601, LOC646934, LRRC8B, LSS, LTA, LTC4S, MADD, MAGEB1,
MAGED1, MAGEF1, MAGI1, MAP1A, MAP3K12, MAPRE3, MCF2L2, MED31, METTL18, MROH9, MRPL19, MST1, MTCL2, MTNR1B, MYO1B, MZF1, N4BP2L1, NCAPH2, NDUFAF5, NIN, NKTR, NME1, NOC4L, NOL10, NPC1L1,
NPY2R, NRF1, NRIP2, NSD1, NUBPL, NXN, NXPH3, OGG1, OLAH, OR1A1, OR1D2, OR1F2P, OR7E19P, PARP1, PCDHA10, PCF11, PCNP, PCYT1A, PDE10A, PEMT, PGAM2, PIAS3, PIM2, PINK1, PLP2,
POLR1HASP, POLR2L, POLR3F, POU3F1, POU4F2, POU4F3, PPARD, PPARG, PPM1A, PPP1R12A, PPP2R1A, PPT2, PREB, PRKACG, PRR11, PSD4, PTPN1, PTTG3P, R3HDM1, RABIF, RAD21L1, RASIP1, RBFOX1, RBM10, RFTN1,
RGSL1, RNF2, RPGRIP1L, RPL27, RPS13, RPS2P45, RPS3A, RRH, SARDH, SAYSD1, SCAF11, SCLY, SERGEF, SERPINF2, SETD2, SH3TC2, SIPA1L1, SLC12A8, SLC16A5, SLC24A1, SLC25A38, SLC33A1, SLC49A3, SLC5A4, SLC5A5,
SLC61A1, SLC67A2, SLC9A5, SMAD9, SMAP1, SMC1A, SMG5, SMIM7, SOS2, SPG21, SPO11, SPTLC3, STAMBPL1, STARD7, STK25, SUPT7L, SYCE1L, SYDE1, TARBP2, TAS2R16, TBX1, TCF25, TCF7L1, TEDAR, THTPA,
TM2D1, TMEM222, TNP1, TOP1, TPI1, TRAPPC4, TRAV8-3, TRDN, TRIM68, UBE2L3, UBE3B, UBE4A, UCP3, USP19, USP21, USP49, VPS13A, VPS4A, WIPI2, YJU2, ZMAT4, ZNF157, ZNF41, ZNF528, ZWINT

Set: MYLK2 knockdown 96h HA1E
